Organism: Homo sapiens
Source: Enrichr library LINCS L1000 Chem Pert
Set type: genes differentially expressed after treatment with a drug or compound
Resource: https://clue.io/

Up-regulated or higher (72):
ABHD4 AGT ANKRD10 ANKRD12 ARG1 BANK1 BCL6 C1R C1S C3 CDR2L CFB CHERP CHI3L1 CLGN CLU COL4A5 CST3 CST7 CXCL10 CXCL8 DDX3Y DPH2 DUSP4 EREG
FAM107A GAB2 GABPB1 GPR183 H1-2 H2BC12 H2BC5 H4C8 HHEX IL6 IRS2 JMJD6 KDM5D KHDC4 LRIG1 MAN2B1 MAPT NR4A2 PTX3 RAP2C RELB RGS1 RNMT RPL10 RPL37A
RPS4Y1 RSL1D1 SCGB2A1 SCGB2A2 SERPINB2 SLC1A3 SLC27A2 SLC39A14 SOD2 SPARCL1 SPON1 SPRY1 STC2 STK38L SYBU TAF1D TCF4 TCL1A TMOD1 TRMT1 WT1 ZHX2

Down-regulated or lower (64):
- ACTR2 (actin related protein 2)
- ADAM10 (ADAM metallopeptidase domain 10)
- ADGRG1 (adhesion G protein-coupled receptor G1)
- ANXA1 (annexin A1)
- AQP3 (aquaporin 3 (Gill blood group))
- AURKA (aurora kinase A)
- CCNB2 (cyclin B2)
- CD24 (CD24 molecule)
- CDC20 (cell division cycle 20)
- CDC25B (cell division cycle 25B)
- CDC42 (cell division cycle 42)
- CDH1 (cadherin 1)
- CDH3 (cadherin 3)
- CKS1B (CDC28 protein kinase regulatory subunit 1B)
- CLDN7 (claudin 7)
- COTL1 (coactosin like F-actin binding protein 1)
- CRYBG1 (crystallin beta-gamma domain containing 1)
- DAPK1 (death associated protein kinase 1)
- ELF5 (E74 like ETS transcription factor 5)
- ERBB2 (erb-b2 receptor tyrosine kinase 2)
- F11R (F11 receptor)
- FABP7 (fatty acid binding protein 7)
- FHL2 (four and a half LIM domains 2)
- GNG11 (G protein subunit gamma 11)
- GSE1 (Gse1 coiled-coil protein)
- GTF2A2 (general transcription factor IIA subunit 2)
- HACD3 (3-hydroxyacyl-CoA dehydratase 3)
- HMG20B (high mobility group 20B)
- HOPX (HOP homeobox)
- HPGD (15-hydroxyprostaglandin dehydrogenase)
- IARS2 (isoleucyl-tRNA synthetase 2, mitochondrial)
- IDH2 (isocitrate dehydrogenase (NADP(+)) 2)
- KIF23 (kinesin family member 23)
- MAPK13 (mitogen-activated protein kinase 13)
- MGP (matrix Gla protein)
- MYO1B (myosin IB)
- NDN (necdin, MAGE family member)
- NEK2 (NIMA related kinase 2)
- NFIB (nuclear factor I B)
- NMI (N-myc and STAT interactor)
- NQO1 (NAD(P)H quinone dehydrogenase 1)
- NRIP1 (nuclear receptor interacting protein 1)
- PLK1 (polo like kinase 1)
- PPIC (peptidylprolyl isomerase C)
- PPIE (peptidylprolyl isomerase E)
- PPP1R1A (protein phosphatase 1 regulatory inhibitor subunit 1A)
- PSIP1 (PC4 and SRSF1 interacting protein 1)
- PSMB8 (proteasome 20S subunit beta 8)
- PSMD4 (proteasome 26S subunit ubiquitin receptor, non-ATPase 4)
- RAB25 (RAB25, member RAS oncogene family)
- RALB (RAS like proto-oncogene B)
- RANBP1 (RAN binding protein 1)
- SDC1 (syndecan 1)
- SELENOW (selenoprotein W)
- SFRP1 (secreted frizzled related protein 1)
- SLC16A3 (solute carrier family 16 member 3)
- SLC25A46 (solute carrier family 25 member 46)
- STAMBP (STAM binding protein)
- STAT1 (signal transducer and activator of transcription 1)
- TOP2A (DNA topoisomerase II alpha)
- TPM1 (tropomyosin 1)
- TUBB6 (tubulin beta 6 class V)
- TUSC3 (tumor suppressor candidate 3)
- TWF1 (twinfilin actin binding protein 1)

Gene set: LJP005 BT20 24H-HG-5-113-01-10
